Organism: Homo sapiens
Source: Harmonizome dataset LINCS L1000 CMAP Signatures of Differentially Expressed Genes for Small Molecules
Set type: small molecule perturbation
Association: gene-small molecule associations by differential expression of gene following small molecule perturbation
Measurement: gene expression by L1000 assay

Increased expression (61):
- 1060P11.3
- ADIRF (adipogenesis regulatory factor)
- ALDH3A2 (aldehyde dehydrogenase 3 family member A2)
- ANPEP (alanyl aminopeptidase, membrane)
- ATF3 (activating transcription factor 3)
- BCL2A1 (BCL2 related protein A1)
- CA12 (carbonic anhydrase 12)
- CFLAR (CASP8 and FADD like apoptosis regulator)
- CKLF (chemokine like factor)
- CNPY3 (canopy FGF signaling regulator 3)
- CRABP1 (cellular retinoic acid binding protein 1)
- CYBRD1 (cytochrome b reductase 1)
- DDIT3 (DNA damage inducible transcript 3)
- DDIT4 (DNA damage inducible transcript 4)
- DMAC2L (distal membrane arm assembly component 2 like)
- EFEMP1 (EGF-like fibulin extracellular matrix protein 1)
- EPN2 (epsin 2)
- EREG (epiregulin)
- FABP4 (fatty acid binding protein 4)
- FBXL12 (F-box and leucine rich repeat protein 12)
- FBXO11 (F-box protein 11)
- FKBP1B (FKBP prolyl isomerase 1B)
- IGFBP2 (insulin like growth factor binding protein 2)
- IGFBP5 (insulin like growth factor binding protein 5)
- IL17RB (interleukin 17 receptor B)
- JUN (Jun proto-oncogene, AP-1 transcription factor subunit)
- KLF4 (KLF transcription factor 4)
- KRT19 (keratin 19)
- KRT7 (keratin 7)
- LRRC17 (leucine rich repeat containing 17)
- MLF1 (myeloid leukemia factor 1)
- MLPH (melanophilin)
- MNAT1 (MNAT1 component of CDK activating kinase)
- MT1E (metallothionein 1E)
- MT1F (metallothionein 1F)
- MT1X (metallothionein 1X)
- MT2A (metallothionein 2A)
- NEAT1 (nuclear paraspeckle assembly transcript 1)
- NEBL (nebulette)
- PACSIN3 (protein kinase C and casein kinase substrate in neurons 3)
- PAM (peptidylglycine alpha-amidating monooxygenase)
- PCK2 (phosphoenolpyruvate carboxykinase 2, mitochondrial)
- PHLDA1 (pleckstrin homology like domain family A member 1)
- PLAAT4 (phospholipase A and acyltransferase 4)
- PLPP3 (phospholipid phosphatase 3)
- PRUNE2 (prune homolog 2 with BCH domain)
- RGCC (regulator of cell cycle)
- RGS2 (regulator of G protein signaling 2)
- S100A11 (S100 calcium binding protein A11)
- SCGB1A1 (secretoglobin family 1A member 1)
- SERPINE1 (serpin family E member 1)
- SLC3A1 (solute carrier family 3 member 1)
- SOAT1 (sterol O-acyltransferase 1)
- STC2 (stanniocalcin 2)
- TACSTD2 (tumor associated calcium signal transducer 2)
- TFF3 (trefoil factor 3)
- TIPARP (TCDD inducible poly(ADP-ribose) polymerase)
- TSC22D1 (TSC22 domain family member 1)
- TSC22D3 (TSC22 domain family member 3)
- TUBA1A (tubulin alpha 1a)
- ZFP36L1 (ZFP36 like 1 zinc finger CCCH-type)

Decreased expression (53):
ADCY1, ANKRD10, ANKRD28, AUTS2, CALM1, CALM3, CLC, CLEC11A, CRYBG1, CUL1, DUSP22, ELANE, FASTKD5, GJA1, GLS, GOLGA8A, GTF2E2, H3-3B, HK1, HSPA1A, KANK1, KEAP1, LEPROTL1, LXN, MAK16,
MDFIC, MLXIP, MMP9, NME4, NUP50, P4HTM, PBX3, PDS5A, PIP4K2B, PPBP, PRKAR2B, PTPRK, RFX5, ROBO1, RRP1B, RUNX3, RXYLT1, SCO2, SESN1, SYNE3, TCN1, TFAP2A, TGFB1, TMEM45A, TOMM70,
TSEN2, UBE2G2, UBE3C

Set: BRD-K22215695_1-(4-methylbenzyl)-4-[4-(2-methylphenyl)-1-piperazinyl]-1H-pyrazolo[3,4-d]pyrimidine_A549_6.0_h_10.0_um
